# MGS1096 Murine C2C12 myoblast Tbx15 KO v WT GSE70489

Organism: Mus musculus
Source: Enrichr library SysMyo Muscle Gene Sets
Set type: genes differentially expressed in disease samples or models against controls
Resource: http://sys-myo.rhcloud.com/

Down-regulated or lower (221):
Aacs, Acaa2, Aldh9a1, Alg2, Alox5ap, Ankrd37, Anp32a, Antkmt, Aph1b, Appl2, Arhgdib, Arsa, Asgr1, Asl, Atg101, B4galnt1, BC028528, Bcat1, Bdkrb1, Bet1, Bin3, Bpnt2, Bst2, Btd, Camp,
Casp4, Ccdc122, Ccdc90b, Cdc42ep5, Cdk2ap2, Cdk5rap3, Cebpb, Celf4, Chpt1, Clec2d, Clmp, Clns1a, Cmtm4, Commd4, Coro2b, Cpne8, Cptp, Crabp2, Csf2rb, Cxcl1, Cyb561, Cyb5a, Cyp51, Dazap2, Ddah2,
Ddhd2, Ddit4, Ddt, Dguok, Dhrs1, Dhx40, Dubr, Efemp1, Egln3, Egr2, Elmod2, Elovl6, Emc9, Entrep3, Ergic3, Erlin2, Eva1b, Fah, Fbxo2, Fbxo4, Fbxo6, Fdft1, Fktn, Flot1, Frg1,
Fuom, Gab1, Gamt, Gch1, Gk5, Glo1, Glrx, Gls2, Gpr180, Grhpr, Gstm5, Gstt1, H19, H2-K1, H2bc4, Hddc3, Hebp1, Hes6, Hpgd, Hsbp1, Idh1, Ift43, Igfbp4, Ikbke, Il10rb,
Il6, Isca2, Kcnh2, Kif26b, Lamtor2, Ldhb, Limd2, Lmf1, Lpin1, Lrrc75a, Lsp1, Lss, Ltc4s, Mapk12, Mbnl3, Metrn, Mettl9, Mex3c, Mgarp, Mgst2, Mien1, Mpnd, Msmo1, Mtfp1, Mvb12a,
Mvd, Mvp, Myef2, Myl12b, Nacc2, Natd1, Ncf4, Ndrg2, Nenf, Nfkbie, Ngrn, Nherf1, Nol3, Notch3, Npc2, Npdc1, Nsdhl, Nudt14, Nudt17, Ormdl2, Ostm1, Pafah1b3, Pank3, Pcx, Pde6d,
Pex2, Pi15, Pi4k2b, Plpp1, Pmvk, Pon3, Prep, Psmd10, Psme1, Ptgis, Pts, Pycr1, Rab5c, Rac3, Rad23b, Rbbp9, Relb, Rnf128, Ropn1l, Rrad, S100a16, Saa3, Scd1, Sdc1, Sephs1,
Septin2, Sirt5, Slc25a1, Slc35e2, Slc37a3, Slc50a1, Smim15, Snap23, Sod2, Spcs3, Sphk1, Spint1, Srd5a1, Srebf1, Srp19, Ssbp4, Stap2, Sting1, Sumf1, Syap1, Tbc1d7, Tbc1d9b, Tbx15, Tcea3, Tlcd3a,
Tm7sf2, Tmed5, Tmem176a, Tmem176b, Tmem184c, Tmem87b, Tradd, Tram1, Trappc12, Trappc6a, Tspo, Tst, Tvp23b, Uba6, Usp46, Wdr45, Wipi1, Wnt10a, Zbtb41, Zfp120, Zfyve21

Study: GSE70489
